# Globally Amplifies Hmgn1 Prob GSE121066 2

Organism: Mus musculus
Source: Enrichr library RNAseq Automatic GEO Signatures Mouse
Set type: genes differentially expressed between conditions of a GEO RNA-seq study

Up-regulated or higher (250):
2700099C18Rik, 2900026A02Rik, Acp3, Adgrg1, Adgrg3, Aldh18a1, Amotl1, Anp32e, Asns, Aspm, Atp2b2, Bcat1, Bhlhb9, Bmal1, Bnip3, Bst1, Bzw2, Ca2, Cand2, Casp8ap2, Cbx2, Ccdc138, Ccdc18, Ccdc82, Ccnb1,
Ccne2, Cd247, Cdc23, Cdc25a, Cdc25b, Cdc6, Cdca5, Cdca7, Cecr2, Cenpe, Cenpf, Cenph, Cenpn, Cep63, Chaf1a, Chaf1b, Chek1, Clgn, Clspn, Cntln, Cplx2, Dck, Dek, Dlgap5, Dntt,
Dock9, Dpp4, Dpy19l3, Drc7, Dtl, Dut, Dyrk1a, Ebf1, Elovl6, Enpep, Epb41l4b, Erg, Esco2, Esr1, Ets1, Exo1, Ezh2, Fbxo5, Fen1, Fgf13, Fignl1, Fkbp4, Fkbp5, Frmd6, Gabpb1,
Gbp7, Gfra2, Gldc, Gm11914, Gm12057, Gm13167, GM21750, GM21897, Gm37515, Gm43802, Gpam, Gprin3, Grb7, Gtse1, Gvin2, Gvin3, H2az2, Hdac2, Hells, Hivep2, Hivep3, Hmgb1, Hmgb2, Hmgn1, Hmgn2,
Hmgn3, Hmgn5, Hmmr, Hnrnpab, Hook1, Hsp90aa1, Ighg2b, Igll1, Il2ra, Impdh1, Impdh2, Rif1, Ipcef1, Kif11, Kif15, Kif18a, Kif20b, Kif4, Kifc1, Kit, Lamb3, Larp1, Lbr, Lef1, Lgals9,
Lig1, Lig3, Lmnb1, Map7, Marcksl1, Matr3, Mcm10, Mcm3, Mcm3ap, Mcm6, Megf10, Mex3a, Mgst2, Mier3, Mis18bp1, Msh6, Mtf2, Naa15, Nasp, Ncapg, Ncapg2, Ndc80, Nedd4, Nop58, Nrxn2,
Nucleolin, Nuf2, Nup155, Nup210, Nusap1, Nxpe3, Obi1, Pabpc4, Pag1, Parpbp, Pask, Pax5, Pclaf, Pde3b, Pde4d, Pde5a, Pds5b, Pfas, Phf6, Phgdh, Pkd1l3, Plcg1, Plod2, Pola1, Pole,
Ppa1, Prep, Prkd2, Prps1, Psip1, Ptges3-ps, Ptma, Ptpn14, Rag2, Rbbp8, Reps1, Rfc3, Rfc4, Rmi2, Rpia, Rpl18a, Rps24, Rras2, Rrm1, Runx1, Saxo6, Scd1, Scd2, Scn4b, Serpinb1a,
Set, Sgo1, Sh2d5, Ska1, Slc30a4, Slc7a5, Slfn9, Smarcc1, Smc3, Smc4, Snrpa1, Socs2, Spag5, Spc25, Spn, St3gal6, Stard4, Stat4, Stk26, Sumo1, Susd1, Sytl4, Tacc3, Tarbp1, Tcerg1,
Tenm4, Tert, Tfdp1, Tgfb3, Tipin, Tmem59l, Trgc1, Trim37, Trip13, Tspan13, Tspan6, Ttc3, Ttll5, Txnrd3, Ubash3a, Uck2, Usp1, Vpreb1a, Blm, Vrk1, Wdfy4, Wdr76, Zc3hav1l, Zfp783, Zfp800

Down-regulated or lower (250):
Itgb5, Ank, Adam15, Snai1, Grn, Evi2a, Slc31a2, Fes, Tm4sf1, Pnpla7, Mmp14, Tnfrsf1a, Ltbp2, Fabp4, Smoc2, Vcan, Nradd, Capn2, Rtl8a, Fkbp10, Vwf, Arfgef3, Zbtb7b, Ctsk, Lrpap1,
Col12a1, Saraf, Ralb, Pdgfra, Bri3, Renbp, Alox5ap, Ugt1a8, Sfrp2, Akr1b8, Clec4d, Irak2, Fat1, Angptl2, Wfdc17, Hpse, Adam8, Ahnak2, Tyrobp, Cd68, Fkbp9, Slc66a2, Lasp1, Dab2, Gpx1,
Kif1c, Pltp, Tsc22d1, Hmox1, Stra6l, St3gal5, Shisa5, Fth1-ps, Csf1r, Bag3, Ctss, Ckap4, Lgals3, Wsb2, Rai14, Dapk1, Csf2ra, Gdf15, Col6a1, Cadm1, Cln8, Ctsd, Tmem86a, Asph, Fxyd5,
Zfp36, Igha, Dclk1, Bmpr1a, Specc1, Gm5278, Plk2, Csf2rb2, Timp3, Abhd5, Ctsz, Cdc42bpb, Fos, Shtn1, Niban2, Gldn, Gm15590, Palld, Mrc1, Rassf8, Myof, Smpdl3a, S1pr2, Tnfsf13, Slc37a2,
Nagk, Cers6, Timp2, Iglc3, Adgre1, Slc16a10, Tgm2, Cyth4, Gla, Ly86, Myo1f, Clip2, Slc11a1, Ccnd1, Taldo1, Rgs1, Man1c1, Camk1, Ltbp1, Adap1, Myo1e, Dpp7, Gpr176, Actn1, Ccl2,
Sik1, Dse, Sirpa, Pld4, Snx24, Jchain, Epas1, Speg, Il10rb, Stmn2, Tspan4, Cpe, Ddr2, Plxnc1, Emp1, Spp1, Scarb2, Il6ra, Scpep1, Fabp3, Sh3pxd2b, Pkd2, Lrp1, Lgals3bp, Col1a2,
Plec, Gaa, Gm8814, Copz2, S100a4, Txndc17, Ctsb, Prrx1, Mme, Lox, Abcc3, Tmem140, Rbm47, Lgr6, Dusp3, Enpp2, Cald1, Fstl1, Fcgr3, Lmna, Grem1, Anxa5, Nrp1, Marchf8, C3ar1,
Gpnmb, Cyp1b1, Slc43a2, Slc15a3, Uap1l1, Thbs2, Emilin2, Ptpre, Cd63, Myo10, Por, Hmga2, Ctsa, Msr1, Sbf2, Plin2, Clec4n, Ccl7, Lrp12, Leprot, Loxl3, Aebp1, Hsd3b7, Amz1, 6430548M08Rik,
Adamtsl5, Anxa2, Slc49a4, Sparc, Prl2c2, Mapkapk3, Xdh, Sertad1, Ecm1, Hexa, Esd, Ftl1-ps1, Tnc, Bgn, Col6a2, Emp3, Cdh11, Col5a2, Lamb1, Errfi1, Id1, Pmp22, Ftl1, Fgf7, Slc35f6,
Cebpb, Ptgfrn, H2bc4, Igkc, Ms4a6d, Ahnak, Zfand2a, Fcgrt, Fam20c, Adcy7, Mafb, Kitl, Dusp4, Dnase2a, Serpine1, Gm6166, App, Gng12, Lgmn, Nfam1, Fabp5, Atf3, Cst3, Plxnb2, Nav2

Study: GSE121066
